# troleandomycin

Organism: Homo sapiens
Source: DSigDB
Evidence: expression signature from Connectivity Map microarrays

Down in MCF7 cells (2):
- SGPP1 (sphingosine-1-phosphate phosphatase 1)
- APP (amyloid beta precursor protein)

Down in PC3 cells (1):
- APP (amyloid beta precursor protein)
